# CPC019 MCF7 24H-BRD-K53501402-10.0

Organism: Homo sapiens
Source: Enrichr library LINCS L1000 Chem Pert
Set type: genes differentially expressed after treatment with a drug or compound
Resource: https://clue.io/

Up-regulated or higher (23):
- DUSP22 (dual specificity phosphatase 22)
- ACTL7A (actin like 7A)
- CLEC4M (C-type lectin domain family 4 member M)
- ART3 (ADP-ribosyltransferase 3 (inactive))
- CYP1A2 (cytochrome P450 family 1 subfamily A member 2)
- PNP (purine nucleoside phosphorylase)
- TDRD3 (tudor domain containing 3)
- ASCL1 (achaete-scute family bHLH transcription factor 1)
- DDB2 (damage specific DNA binding protein 2)
- INVS (inversin)
- ASAP3 (ArfGAP with SH3 domain, ankyrin repeat and PH domain 3)
- CLN8 (CLN8 transmembrane ER and ERGIC protein)
- EIF1AX (eukaryotic translation initiation factor 1A X-linked)
- ADA (adenosine deaminase)
- RNF34 (ring finger protein 34)
- ADH5 (alcohol dehydrogenase 5 (class III), chi polypeptide)
- ATXN2L (ataxin 2 like)
- CNOT4 (CCR4-NOT transcription complex subunit 4)
- NCR3 (natural cytotoxicity triggering receptor 3)
- ELOVL6 (ELOVL fatty acid elongase 6)
- ADCYAP1 (adenylate cyclase activating polypeptide 1)
- UBQLN2 (ubiquilin 2)
- IDUA (alpha-L-iduronidase)

Down-regulated or lower (39):
ANKRD27 LSR GFI1B CDH18 GNAS C2CD2 TIMM17B INPP1 ACOT13 STAT5B PSME2 GPATCH3 CD47 TFDP1 ARHGDIB HADHA ANKRD12 DDX27 P2RY13 MOG BCAT1 APAF1 GABRR2 ARMC8 CHI3L1
ARHGEF40 CNIH1 RXYLT1 ASB1 COASY APPBP2 CD86 DAXX KHDC4 CROCC DLX4 FMO2 MYL9 ABCC8
